Set: CPC019 PC3 24H-BRD-K58479490-10.0
Species: Homo sapiens
Database: Enrichr library LINCS L1000 Chem Pert
Set type: genes differentially expressed after treatment with a drug or compound
Resource: https://clue.io/

Up-regulated or higher (60):
ACSF2, ADH5, AHNAK, APOE, ARHGAP19, ARIH2, ATF1, ATXN1, BATF, BCR, C5, CA4, CAPZA2, CBFA2T2, CCDC144A, CDC40, CEBPD, CEP72, CHPF2, CLEC4A, CRIM1, CRYGB, CYP2W1, DLGAP1, DLGAP4,
DNAI2, DSG2, DUSP22, EDA2R, EDEM3, EP400, FAIM, FRMPD1, GNAI3, HDAC6, HLA-DRA, HLA-F-AS1, HNRNPH3, IL4R, KCNAB1, NAXD, NOS3, NOTCH1, NPR2, ODR4, OR2B2, P4HA2, PAX4, PLXDC1, PPIL2,
PSIP1, PTK2B, PTPN12, RAD50, RAP1GAP, RGS5, SMC1A, SNCA, TMEM106C, TRAPPC3

Down-regulated or lower (39):
ACTB, ADAM3A, ADAM5, ADRB2, ALAD, AMD1, AMH, ARFGEF1, ARL1, ATP7A, ATP8B4, C8A, CASP3, CD79B, CDKN1A, CES3, CHD9, CNOT4, DDOST, DUSP3, EED, EIF4A1, EIF4EBP1, ELF5, EVX1,
FGFR2, FOLH1, GNPDA1, GUCY1A2, H2AC6, JMJD6, MYL9, RACK1, STAT5B, TGFBR2, TIMM17B, TPD52L2, TSPAN4, ZNF862
